flurandrenolide
Homo sapiens, Harmonizome dataset LINCS L1000 CMAP Chemical Perturbation Consensus Signatures

Set type: small molecule perturbation
Association: gene-small molecule associations by differential expression of gene following small molecule perturbation
Measurement: gene expression by L1000 assay

Increased expression (11):
PARP2, TOMM34, ABCB6, NGDN, CEMIP2, PNLIPRP1, DFFA, WDR91, PROS1, PYY, OCA2

Decreased expression (10):
- ZMYM2 (zinc finger MYM-type containing 2)
- XIC (X chromosome inactivation center)
- C5 (complement C5)
- SMC1A (structural maintenance of chromosomes 1A)
- PLA2G4C (phospholipase A2 group IVC)
- CDC25B (cell division cycle 25B)
- SLC6A20 (solute carrier family 6 member 20)
- ADO (2-aminoethanethiol dioxygenase)
- LOC283683 (uncharacterized LOC283683)
- MRPS16 (mitochondrial ribosomal protein S16)
